# Islets Transgenic Myc Animals GSE107617 1

Organism: Mus musculus
Source: Enrichr library RNAseq Automatic GEO Signatures Mouse
Set type: genes differentially expressed between conditions of a GEO RNA-seq study

Up-regulated or higher (250):
Nme4, Mecr, Ankrd13b, Mfng, Ddc, Cdkn2a, Rpl14, Gpi1, Kcnq2, Rps13, Ckmt1, Trap1, Knop1, Ybx3, Pus7, Gm5124, Gm10275, Rps9, Rps16, Srm, Gm12918, Fgd2, Gm7666, Cdhr1, Htra2,
Rplp2, Itpk1, Rps8, Ola1, Rpl27-ps3, Wdr77, Dut, Brsk2, Sh3gl3, Ctps1, Polr1e, Tmem266, Ak2, Mtg1, Cisd3, Gm4149, Rpl36, Ldhd, Nop16, 4930447C04Rik, Ddx21, Dgkz, Smoc1, Epdr1, Eif4b,
Ergic1, Zfas1, Eda2r, Clip4, Prelid3a, Slc6a19, Nmnat2, Rpl23a, Gatm, Gpd1, Atg9b, Lrp1b, Gm7536, Rpl36a, Adhfe1, Nob1, Efna5, Eef1b2, Fam185a, Gc, Phgdh, Atad3a, Map7d2, Ntm, Vkorc1,
Aen, Sh3bgrl2, Pgam1, Ivd, Rcl1, B4galnt4, Rpl23, Fkbp1a, Igsf8, Rpl9, Rpl10a-ps1, Atp5f1b, Eef1d, Kat2a, Rps23, GM28285, Stpg2, Paqr9, Myc, Park7, Slc25a22, Grin1, Th, Rpl17, Bend6,
Esr1, Npm1, Pgls, Ppif, Rps2, Pa2g4, Cnrip1, Mif, Tmie, Eif3h, Eef2, Psrc1, Ttyh3, Rps19, Spsb4, Tkt, Prep, Eef1a2, Nop56, Rpl7a, Fbxo25, H2bc4, Cdc37, Rpl13a, Atp5mc3,
Gabra4, Rpl19, Mrpl1, Uba52, Rps10, Tbcd, Ckb, Cd164l2, Rpl8, Gm13394, Got1, Comt, Bax, Pabpc4, Aass, Rplp1, Svil, Clvs1, Uba52rt, Smyd2, Ppp2r2c, Hspd1, Cops6, Rec8, Epha8,
Rps20, Wdr89, Kctd17, Nkain1, Dach2, Pla2g2f, Idh3a, Galnt9, Rps18, Lrpprc, Dipk1b, Aprt, Pabpc1, Rpl32, Rrp1b, Baiap2l2, Gsto1, Rps13-ps1, Rps7, Gpatch4, Rpsa, Rpl18, Mdh2, Slc29a4, Rpl27a,
Pusl1, Rpl10a, Nqo1, Sh2d5, Eef1g, Eif3l, Rpl34, Cox4i1, Gss, Tff3, Prdx3, Mrps27, Ppan, Rpl29, Ncs1, Scgn, Slc16a1, Cyc1, Rack1, Rpl28, Ydjc, Mxra8, Arhgef4, Rpl13, Rpl4,
Qdpr, L2hgdh, Arl15, Zfp365, Gm9843, Septin3, Fbl, Abhd11, Eif3k, Eif5a, Ccdc116, Nop2, Got2, Suclg2, Lingo3, Cdkn1a, Sfxn1, Rps26, Rps23-ps1, Arhgdig, Chst8, Eef1a1, Rpl15, Prmt3, Ctxnd1,
Lap3, Nefm, Npepl1, Rangap1, Rpl6, Rps7-ps3, Bri3bp, Rps11, C1qbp, Gucy2c, Idh3g, Erc2, Ece2, Cct2, Rpl28-ps1, Fggy, Ppid, Dapl1, Esrp2, Thrsp, Snhg16, Lad1, Rps15, Riox2, Bdh1

Down-regulated or lower (250):
5530401A14Rik Ache Adam32 Adcy1 Adcy2 Adcy8 Adh1 Amer2 Ano9 Apc2 Arg1 Arhgef10l Arhgef19 Arx Asb11 Atcay Atf5 Atp2b3 B3galt5 Baiap3 Bmerb1 C1ql2 C8b Ca8 Cacna2d2
Cacng4 Caly Cartpt Caskin1 Cd200l1 Cdc50b Cdo1 Celf6 Celsr1 Cend1 Chd5 Chrd Chrna3 Cilp Cldn3 Cldn7 Clstn2 Coro2b Cox6a2 Cplx1 Cpne4 Crhr1 Csrnp3 Cyp39a1 D130043K22Rik
Degs2 Dlec1 Dlg2 Dlgap1 Dnah11 Dnai2 Drc1 Dscam Ebf4 Edn3 Efemp2 Egf Elf4 Elmo3 Entpd3 Nbl1 Epb41l4a F5 Fam131b Fam135b Fam163a Fam81a Fbxl21 Fev Flrt1
Folr1 Gad1 Galnt13 Galnt18 Galr1 Gap43 Gbp2b Gcgr Gfra1 Gfra2 Ghsr Gm16011 Gm5406 Gpm6a Gprasp1 Gprasp2 Gria3 Gstp1 H2bc27 Hapln1 Hcrtr1 Hhatl Hhex Hmcn2 Hnmt
Hpse Hs3st2 Htr3a Hunk Ica1l Igsf21 Igsf5 Intu Irx1 Itgad Kalrn Kcna2 Kcnab2 Kcnc2 Kcnd2 Kcnf1 Kcnj12 Kcnk2 Kcnk3 Kit Klhl14 Klhl34 Kndc1 L1cam Lingo1
Lix1 Lrrn2 Lsamp Ltk Mab21l2 Man1c1 Mapk10 Mat1a Mest Mlph Mpz Msln Mycbpap Myo5b Naprt Nav3 Ncam2 Ndst4 Nefl Nek5 Nell1 Nos1 Nptxr Npy Nr3c2
Nsg2 Nwd2 Nynrin Olfm1 Or51e2 Oxtr Pappa2 Parm1 Pcdh1 Pcdh15 Pcdhga9 Pcdhgb6 Pde8a Pdyn Peg10 Phf24 Pianp Pirt Pkd1l1 Pkhd1 Plcb4 Plekhb1 Plin3 Proc Prph
Prr36 Prune2 Ptger3 Ptprd Ptprz1 Pxylp1 Pygb Pyy Rab3b Rab43 Rasgrf2 Rbms3 Rcn3 Rflna Rgs7 Rgs9 Rims3 Rnf150 Ror2 Rpl34-ps1 Rspo2 Rtp1 Sall1 Samd14 Scrt1
Sdk1 Sec14l4 Serinc2 Sertm1 Sgcz Shisa2 Slc10a4 Slc16a7 Slc17a9 Slc18a3 Slc5a7 Slc8a1 Sncg Sorcs1 Sorcs2 Spock1 Srgap3 Sspo Sst St6galnac5 Stard13 Stmn2 Stum Syndig1l Syngr3
Syt1 Syt17 Syt6 Syt9 Tceal3 Tcf24 Tcp11 Tgfbr3 Thrb Tmc3 Tmem221 Tmem35a Tmem59l Tor4a Ugt8a Unc5c Usp11 Vcan Vip Wdr49 Wnt4 Zbtb47 Zfp110 Zfp462 Zfp804b

Study: GSE107617
